# AB-13-HC37_0.1uM

Organism: Homo sapiens
Source: Harmonizome dataset NIBR DRUG-seq U2OS MoA Box Gene Expression Profiles
Set type: drug perturbation
Association: gene-drug perturbation associations by differential expression of gene following drug perturbation
Measurement: gene expression by RNA-seq

Dose=0.1uM, 2-{[4-(3-chloro-propoxy)-benzenesulfonyl]-(4-methoxy-benzyl)amino}-N-hydroxy-acetamide (Novartis, 9933062)

Increased expression (6):
PPDPF, TMEM258, RPL29, NGFR, RHOG, PQBP1

Link: https://pubchem.ncbi.nlm.nih.gov/compound/9933062
